AB-64-NN66_0.1uM
Homo sapiens, Harmonizome dataset NIBR DRUG-seq U2OS MoA Box Gene Expression Profiles

Dose=0.1uM, [1-(2-Chloro-4-ethanesulfonyl-benzyl)-2-methyl-1H-pyrrolo[2,3-b]pyridin-3-yl]-acetic acid, CRTh2 antagonist targeting PTGDR2 (Novartis, 11704178)

Link: https://pubchem.ncbi.nlm.nih.gov/compound/11704178
Set type: drug perturbation
Association: gene-drug perturbation associations by differential expression of gene following drug perturbation
Measurement: gene expression by RNA-seq

Increased expression (42):
- RPS21 (ribosomal protein S21)
- RPLP2 (ribosomal protein lateral stalk subunit P2)
- RPS29 (ribosomal protein S29)
- RPL38 (ribosomal protein L38)
- GAPDH (glyceraldehyde-3-phosphate dehydrogenase)
- POP5 (POP5 ribonuclease P/MRP subunit)
- UBB (ubiquitin B)
- UBC (ubiquitin C)
- KRT81 (keratin 81)
- ROMO1 (reactive oxygen species modulator 1)
- NDUFA13 (NADH:ubiquinone oxidoreductase subunit A13)
- SNRPD2 (small nuclear ribonucleoprotein D2 polypeptide)
- LOC112694756 (uncharaterized LOC112694756)
- FAU (FAU ubiquitin like and ribosomal protein S30 fusion)
- RPL31 (ribosomal protein L31)
- ATOX1 (antioxidant 1 copper chaperone)
- RPL18 (ribosomal protein L18)
- KRT18 (keratin 18)
- RPL37A (ribosomal protein L37a)
- RPLP1 (ribosomal protein lateral stalk subunit P1)
- APRT (adenine phosphoribosyltransferase)
- SCAND1 (SCAN domain containing 1)
- RPS14 (ribosomal protein S14)
- MRPL14 (mitochondrial ribosomal protein L14)
- TIMP1 (TIMP metallopeptidase inhibitor 1)
- BUD23 (BUD23 rRNA methyltransferase and ribosome maturation factor)
- AIFM2 (AIF family member 2, ferroptosis suppressor)
- UQCR10 (ubiquinol-cytochrome c reductase, complex III subunit X)
- FAM151B (family with sequence similarity 151 member B)
- AP2S1 (adaptor related protein complex 2 subunit sigma 1)
- TAGLN (transgelin)
- VPS28 (VPS28 subunit of ESCRT-I)
- RPL36 (ribosomal protein L36)
- ATP5F1E (ATP synthase F1 subunit epsilon)
- HDGF (heparin binding growth factor)
- NDUFS7 (NADH:ubiquinone oxidoreductase core subunit S7)
- NDUFA11 (NADH:ubiquinone oxidoreductase subunit A11)
- NDUFA3 (NADH:ubiquinone oxidoreductase subunit A3)
- MYL12B (myosin light chain 12B)
- DDTL (D-dopachrome tautomerase like)
- C19orf33 (chromosome 19 open reading frame 33)
- CCT7 (chaperonin containing TCP1 subunit 7)

Decreased expression (7):
DNAJC25-GNG10, PRDM4, MAEA, GDE1, TMSB4X, ATP2C1, RAB2B
